# TNNI3

Organism: Homo sapiens
Source: Harmonizome dataset LINCS L1000 CMAP CRISPR Knockout Consensus Signatures
Set type: gene perturbation
Association: gene-gene associations by differential expression of gene A following perturbation of gene B
Measurement: gene expression by L1000 assay

troponin I type 3 (cardiac). Troponin I (TnI), along with troponin T (TnT) and troponin C (TnC), is one of 3 subunits that form the troponin complex of the thin filaments of striated muscle. TnI is the inhibitory subunit; blocking actin-myosin interactions and thereby mediating striated muscle relaxation. The TnI subfamily contains three genes: TnI-skeletal-fast-twitch, TnI-skeletal-slow-twitch, and TnI-cardiac. This gene encodes the TnI-cardiac protein and is exclusively expressed in cardiac muscle tissues. Mutations in this gene cause familial hypertrophic cardiomyopathy type 7 (CMH7) and familial restrictive cardiomyopathy (RCM). [provided by RefSeq, Jul 2008] (NCBI Entrez Gene Database, 7137)

Increased expression (249):
RPS4Y1, APOD, CD99, PIP, GAS1, PDGFRL, SRPX, ZBTB16, PCNA, EIF1AY, CRIP1, H2AX, KDM5D, DSP, MEF2C, DDX3Y, PMP22, HOPX, HMGB3, MFAP5, CCL19, CCL21, KRT19, FASN, COMP,
NUPR1, ASPN, GOLGA8A, CFD, NUSAP1, NRN1, ELN, TPSAB1, CEBPA, CCL13, RAPSN, TYMS, PRC1, CLU, SLC38A1, DEGS1, CCNF, COL14A1, AEBP1, DPYSL3, YWHAB, MAP7, DHCR24, CTSK, HHEX,
GAS6, CCND2, CDK2AP1, ITM2A, IKZF1, TCF4, COLEC12, UGT2B28, COL10A1, PDLIM2, ABCB6, TM4SF1, MGP, SFRP1, DPYSL2, DNMT1, ISLR, COL11A1, ZBED1, LRRC15, SLC43A3, COL6A1, TSPYL5, PFKP, CD9,
NNMT, RAMP1, CILP, TBC1D16, NFATC1, CRTC3, TIMP3, NAXD, MFHAS1, IDH2, COL6A2, PUF60, NID2, HNRNPA0, HACD1, MCM2, RBPJ, DPT, SERPINE2, CCL18, PPA2, F13A1, APMAP, TLCD3A, TRAPPC4,
HOXC10, PROM1, SC5D, GPSM2, ARHGAP29, DCN, ACTA2, RARRES1, ACSL1, PEG3, SYNE3, MYH11, ACKR1, AREG, SLC39A6, MYO5C, GPX3, FTO, ADO, LRBA, PCLAF, COL6A3, RSBN1, FKBP5, GCLM,
PRDX1, CTPS1, PPP3CA, SPINK2, HOXC6, ASPH, CLEC11A, OXA1L, IGFBP5, NINJ2, FBLN1, PHYH, RNASE1, SF3B2, FAM216A, TNC, EIF4A3, WSB2, MACROH2A1, CYFIP2, LOC283683, TUBB4B, SFRP4, KCNN2, CTSZ,
SNRPB, EIF4G1, GATA2, WSB1, SLC1A1, RFC5, SCGB2A2, GLB1L2, ZCCHC14, HMGB2, ATP6V0E2, SLC37A4, CLEC3B, NT5E, HNRNPL, FKBP9, IGHMBP2, RTN3, EFHD1, MCM5, MCM7, NCAPD3, ITGA5, CPNE1, SETBP1,
TMX4, AKR1B1, UBE3B, SORBS3, CTNNAL1, SAP30, ZWINT, CD209, NETO2, TSPO, LEPR, AGPAT5, DHRS2, SELENOP, SSH1, NBPF10, NR2F1, LTBP2, CBS, FBN1, CHMP6, RBL2, BGN, PCGF2, STAG3,
STUB1, CLDN8, PKM, HS3ST2, COMT, TMEM45A, PARP2, AP1G2, IER5, ACAT1, ELAC2, CYFIP1, SOX9, SDR39U1, POLE, RAP1GAP, LAMA2, PRPF8, VPS16, PCOLCE, MELK, QPCT, FN1, TFF3, NGRN,
CBX5, ESPL1, CENPM, NIPSNAP2, MOK, GGA1, SERPINF1, UBE2C, KIAA0930, IGFBP1, TNFAIP6, NCOA6, TENT5A, SH3BP4, LRFN4, CCDC92, YKT6, TOB2, RBBP4, ADARB1, COL16A1, CDC20, VEGFB, AMH

Decreased expression (249):
XIC, H2AC6, TNFSF10, PPBP, LPAR6, ROBO1, IFI27, PAK1, CEACAM1, CFI, RCBTB2, IFITM1, MME, JCHAIN, SERPINB1, H2BC5, LGALS13, CHST2, ID1, IFIT1, PDZK1IP1, TBX2, TFPI2, SERPINA1, FXYD3,
CASP10, AOC1, DNAJA3, IFIT3, BCAT1, H2BC9, TRIB2, WARS1, MECOM, THBS1, SLC25A46, PODXL, ADM, RSAD2, NIBAN1, GALNT6, PHLDA1, FCN1, GRB7, PLEKHA5, TXNDC9, PDZD2, CEACAM5, ATF3, CORO1C,
LGALS3BP, ELF3, NPL, DKK1, CASP1, ASNS, MNAT1, PIP5K1B, PTPRZ1, CA2, PELI1, FRS2, C5AR1, PSAP, ANXA3, IFI44, HTR2B, COG7, STK38L, RELB, H1-2, LYN, TFDP2, SCGB2A1, MMP10,
ABLIM1, MT1E, IL7R, ERAP2, NDFIP1, DNAJB9, GNA13, CHP1, CEMIP, VLDLR, BEX3, SEZ6L2, APOBEC3A, FZD6, KLF3, P3H2, RTN2, NRIP3, ELL2, MCL1, SLC6A14, CADM1, CD1D, FABP5, SULT1C2,
ALDH1A3, CDC14B, DMTF1, RGS10, ACP5, SELENBP1, SLC22A4, VNN1, CLEC2B, PLIN2, PTHLH, H2BC12, EXT1, SLC4A4, EGR1, VEGFA, BACH1, ERAP1, SLC2A5, PLS1, SAMD9, ITGA4, TAGLN2, DPYD, NMRK1,
MOXD1, IL32, ISG15, OSBPL10, MT1F, KCNJ15, JARID2, MAL, PRKCQ, EDN3, OLFM4, HSPA2, NUDT4, HLA-DQA1, CXCL3, CEACAM6, PTPRD, SP140L, DPP4, CDK14, CD55, EIF5, KL, RB1, DLX5,
SERPINB9, S100A12, JUNB, TENT5C, IDO1, FLRT3, NEDD9, PF4, MT1H, ZFAND5, PGCKA1, DENND1B, PPP1R13B, PRPF4, HBD, SH3GL2, NANOG, STAP2, DHRS7, CDK18, GJA1, NEFH, SUSD4, SLC34A2, RHOBTB1,
REG3A, GNLY, WFDC1, RXYLT1, CHAC1, KRT6A, HERC6, ACP3, PLEKHM1, TRAT1, SPINK1, LY96, LYZ, PPM1H, RASGRP1, AKAP12, HEY1, TADA2A, TMC5, EVI2A, MT1G, MT1HL1, FBP1, AQP9, ID4,
IL1RN, GALNT7, IFIT2, DUOX2, SPAG4, IRF1, DUSP5, F3, SIX1, AMMECR1, LYPD1, HSPA6, OLFML2A, ERP44, DEFB4A, RPIA, SKIL, BAZ2B, COX7A2L, SNAPC1, NOX4, ZC3H12A, PI3, MAGEA4, DDIT3,
TLR3, ARMCX1, SPOCK2, CD2AP, PRKCA, GZMA, HEXB, MYOF, ADAM28, CLEC7A, BMP7, CLIC3, DIAPH2, ACE2, IFI16, MXI1, PPP1R15A, OLR1, AAMDC, PMAIP1, RUBCNL, MT2A, TM7SF3, CX3CL1

Link: https://ncbi.nlm.nih.gov/gene/7137
